# GSE220520_6_v_8_ethanol_mouse

Organism: Mus musculus (genes given as human orthologs)
Source: Harmonizome dataset RummaGEO Drug Perturbation Signatures
Set type: drug perturbation
Association: gene-drug perturbation associations by differential expression of gene following drug perturbation
Measurement: gene expression by RNA-seq

wild type etoh replicate liver strain c57bl/6 sex male vs fat1 pair fed lps replicate liver strain c57bl/6 sex male (RummaGEO, )

Increased expression (1200):
ABCA1, ABCC5, ABCD4, ABCE1, ABCF3, ABI2, ABLIM3, ACBD3, ACOD1, ACOX2, ACP3, ACVR1B, ADAMTS1, ADAMTS15, ADAMTS4, ADAMTS6, ADAMTS9, ADAR, ADCY1, ADGRB1, ADGRG1, ADGRG5, ADGRG7, ADH7, ADM2,
ADORA2A, ADPGK, ADPRH, ADRB2, AFDN, AFF4, AGAP1, AGER, AGFG1, AGO2, AHI1, AIFM2, AK6, AKAP12, AKIRIN1, ALDH3A1, ALDH3B1, ALDOA, ALKBH2, ALKBH6, ALPK1, AMN, AMPD3, ANGPT2, ANKRD27,
ANO10, AOAH, AP1S3, AP2A1, APAF1, APCDD1, APCS, ARF4, ARF6, ARFIP1, ARFIP2, ARHGAP27, ARHGAP32, ARHGDIA, ARHGEF10L, ARID3A, ARID5A, ARL1, ARL11, ARL2BP, ARLN, ARPC1B, ARPC3, ARPC5, ARPIN,
ARSG, ASB4, ASB7, ASB8, ASPRV1, ATG16L2, ATOSB, ATP1A3, ATP2A2, ATP6AP2, ATP6V1G1, ATXN7L3, AVPI1, B3GALT1, B3GAT1, B3GNT3, B4GALNT4, BARX2, BATF, BAZ1A, BBS2, BCL10, BCL2L1, BCL2L2, BCL6B,
BCL7B, BET1L, BICD1, BIRC2, BLZF1, BMI1, BMPER, BORCS7, BRAF, BRD8, BRPF3, BST1, BTG2, BTG3, BUD13, BYSL, C10orf88, C11orf96, C16orf54, C18orf54, C19orf47, C1orf122, C1orf226, C4orf51, C9orf72,
CA4, CAAP1, CADM4, CALR, CAMKK1, CANT1, CAPG, CARD19, CASKIN2, CASZ1, CATSPERB, CCAR1, CCDC120, CCDC125, CCDC137, CCDC149, CCDC186, CCDC82, CCDC88A, CCDC88B, CCDC97, CCDC9B, CCL19, CCL2, CCL5,
CCNE1, CCNG1, CCNJL, CCNL2, CCNT1, CCRL2, CD14, CD24, CD274, CD28, CD300LF, CD33, CD34, CD38, CD47, CD63, CD9, CD93, CDC42EP2, CDC42EP5, CDK20, CDK2AP1, CDK9, CDKN1A, CEBPD,
CELF4, CENPT, CENPW, CEP170, CEP170B, CEP76, CEP85, CERKL, CFAP210, CFAP300, CFAP69, CFL1, CH25H, CHAMP1, CHD4, CHD7, CHI3L1, CHST11, CHST13, CIC, CIDEC, CKAP4, CLBA1, CLCN5, CLDN14,
CLDND1, CLEC4E, CLIC1, CLIC4, CLTB, CNBD2, CNOT9, COG8, COL4A1, COL4A2, COQ8B, CORO1A, COX18, COXFA4L3, CP, CPB2, CPD, CPNE1, CPNE8, CRACR2A, CREB3L1, CRISPLD1, CRISPLD2, CRLF2, CRNKL1,
CRTC3, CRY1, CRYBB3, CRYBG1, CSF2RB, CSF3, CSTB, CTBS, CTDNEP1, CTIF, CTSL, CTTNBP2NL, CUL1, CUL7, CXCL14, CXCL9, CYB561, CYFIP2, CYP11B2, CYP1B1, CYRIB, DAP, DAPK3, DAXX, DBN1,
DCBLD2, DCP1A, DDA1, DDIT3, DDX1, DDX19B, DDX28, DDX39A, DEF6, DERL3, DESI2, DHX38, DHX8, DKK3, DLGAP2, DMXL2, DNAH2, DNAH6, DNAJA3, DNAJB5, DNAJC10, DNAJC12, DNHD1, DNM2, DOK3,
DOP1A, DOT1L, DPEP2, DPEP3, DPH3, DPH5, DPP9, DRAM1, DSTN, DTX2, DUOXA2, DUS2, DUSP2, DUSP8, DYTN, EARS2, ECSCR, EDNRA, EFCAB5, EHD4, EIF2AK2, EIF2B1, EIF3B, EIF4A1, EIF4E,
EIF4G3, EIF6, ELF3, ELOVL7, ELP5, EME2, EML5, ENC1, ENPP4, EP400, EPB41, EPCIP, EPGN, EPN2, EPPK1, ERH, ESAM, ETS2, EXOC5, EXOSC1, EXOSC4, EYA3, EZH2, EZR, FAAP20,
FABP4, FABP5, FARSA, FASTK, FAT1, FBXL19, FBXO28, FBXO31, FBXO4, FBXW5, FCAMR, FCER1G, FCHO1, FEM1B, FERMT3, FFAR4, FGA, FGB, FGF23, FGG, FGL1, FGL2, FGR, FHAD1, FKBP1A,
FKBP5, FLAD1, FLOT1, FLOT2, FLVCR1, FMNL1, FMNL2, FNDC3B, FNDC4, FOSL1, FOSL2, FOXA3, FOXP4, FOXRED1, FPR1, FPR2, FRS2, FST, FSTL1, FSTL3, FTSJ3, FUBP1, FXYD5, FYTTD1, FZD6,
GADD45G, GALNT2, GALNT7, GAN, GARIN1A, GAS2L1, GAS6, GATA1, GATA2, GATA6, GBA1, GCA, GDE1, GET4, GFPT2, GFRA1, GINM1, GIPC1, GIPR, GJA4, GLS, GNAI2, GNAT1, GNL2, GOLGA5,
GOLPH3, GOLT1B, GOSR2, GOT1L1, GPATCH4, GPKOW, GPNMB, GPR20, GPR31, GPR35, GPR84, GPRC5B, GPSM3, GRB10, GRIN2A, GRINA, GRIPAP1, GRN, GSDMD, GSK3A, GSTCD, GTF2A2, GTF2B, GTF2F1, GTF3C6,
GUCY2C, GZMB, H6PD, HARS1, HAVCR2, HCFC2, HCRTR1, HDC, HEATR1, HEG1, HELQ, HERC6, HESX1, HEXIM1, HHIP, HIF1A, HILPDA, HK1, HK3, HM13, HMCN2, HNRNPA1, HP, HPX, HRCT1,
IBTK, ICAM1, IER3, IER5, IFRD1, IFT22, IGF2BP1, IGFBP1, IGSF5, IKBKE, IL10, IL12RB1, IL17RA, IL18BP, IL18RAP, IL1R1, IL1RN, IL20RB, IL36R, IL4R, ILF2, IMPDH1, INHBB, INSC, INTS7,
INTU, IPO4, IRAK3, IRF7, ISG15, ISG20, ITGA2, ITGA4, ITGA5, ITGA7, ITGAM, ITGB2, ITGB3, ITIH3, ITIH4, ITM2C, ITPRIP, JADE2, JAK3, JMJD1C, JUNB, JUND, KCNJ14, KCNT2, KCTD10,
KCTD13, KCTD17, KCTD19, KCTD3, KCTD5, KDF1, KDM4A, KDM5C, KIF3B, KIF5B, KLC1, KLF3, KLHDC10, KLHL18, KLHL2, KLHL6, KPNA1, KRAS, KRI1, KTN1, LAMA5, LATS1, LBP, LCN2, LCP2,
LDHA, LEMD3, LEPR, LEPROTL1, LGALS3BP, LGALS4, LIMK1, LIN7B, LINS1, LITAF, LMNA, LMO4, LPXN, LRCH3, LRG1, LRIG2, LRRC32, LRRC59, LTA, LTB4R, LY6D, LYSMD3, LYVE1, MAD1L1, MAGED1,
MALT1, MAMLD1, MAP3K1, MAP3K14, MAP3K6, MAP3K8, MAP4K4, MAP7D1, MAPK7, MAPKAPK2, MAPRE1, MARCHF9, MARK2, MARK4, MAST1, MAST2, MBD2, MBD6, MBTPS2, MCAM, MCEMP1, MCTP2, MDFI, MDM2, MED12,
MED19, MED24, MED27, MEDAG, MEGF8, METAP1, METTL1, METTL9, MFF, MGARP, MGAT5, MIDN, MIER2, MILR1, MKS1, MLC1, MLXIP, MMADHC, MMP14, MMP9, MORC4, MORF4L2, MPG, MPHOSPH6, MRAP,
MRGBP, MRPL17, MRPL57, MRPS18B, MRTFA, MS4A4A, MS4A8, MSL1, MSN, MSRB3, MT3, MTDH, MTHFR, MTNR1B, MTREX, MVP, MXD1, MYBL1, MYD88, MYO16, MYO1G, MYO5A, MYO7B, MYOM3, MYSM1,
NAA40, NACC1, NAIF1, NAP1L1, NAPSA, NARS1, NCDN, NCOA5, NCSTN, NECAP2, NEK6, NEK7, NEK9, NEMF, NEXMIF, NF1, NFATC2IP, NFIL3, NFKBIB, NFKBID, NFKBIZ, NGDN, NID1, NKX3-1, NLRP12,
NNMT, NOD2, NOL10, NOL11, NOL12, NOP58, NOPCHAP1, NOS1AP, NOS3, NOSTRIN, NOTCH4, NOVA2, NPPC, NPY, NRAS, NRBP2, NRG4, NRP2, NSRP1, NTNG2, NUBP1, NUCKS1, NUDT18, NUDT5, NUMBL,
NUP205, NUP42, NUP98, NUPR1, NXF1, OCSTAMP, OLR1, OPN3, OPRK1, OR10J5, ORAI2, ORM1, OSBPL10, OSBPL11, OSMR, OXTR, PAFAH1B2, PAK2, PAK4, PALM2AKAP2, PARD3, PARP3, PARP9, PAWR, PBXIP1,
PCGF6, PCSK1, PCSK5, PDCD11, PDCD5, PDCL3, PDE12, PDLIM7, PDP1, PDZRN3, PELO, PERM1, PFKFB2, PFKFB3, PFKFB4, PGLYRP1, PGM1, PGM3, PGS1, PHC1, PHF20, PHF21A, PHF23, PHF5A, PHGDH,
PHKG2, PI15, PI4KA, PICK1, PIGM, PIM1, PIN1, PITPNM1, PIWIL2, PKM, PLA2G12A, PLA2G7, PLAC8, PLAUR, PLCL1, PLD1, PLEC, PLEKHA1, PLEKHA3, PLEKHG2, PLEKHG4, PLEKHM2, PLEKHM3, PLIN4, PLP2,
PLRG1, PMEPA1, PNO1, PNPLA7, POLE4, POLR1E, POLR3D, POM121C, POU2F2, PPIC, PPM1D, PPM1G, PPP1R12B, PPP1R12C, PPP1R14B, PPP1R15A, PPP1R18, PPP1R21, PPP1R3F, PPP1R9B, PPRC1, PRAM1, PRCP, PRDM4, PRELID3B,
PRG4, PRKCSH, PRKX, PRM1, PRMT2IP, PROCR, PRPF31, PRPF38A, PRPF40A, PRPF40B, PRR5, PRRC2A, PRSS16, PSEN1, PSMB10, PSMB4, PSMB5, PSMB6, PSMB8, PSMC5, PSMD13, PSMD8, PSME1, PSMG4, PSRC1,
PTBP1, PTK2, PTPN1, PTPN2, PTPN22, PTPN7, PTPRN, PTPRN2, PTRH1, PTX3, PXK, QARS1, QPCTL, QSOX1, QSOX2, QTRT1, R3HCC1L, RAB31, RAB35, RAB37, RAB7A, RAD17, RALGAPB, RALGDS, RANBP1,
RAP1GAP2, RASA2, RASD1, RASIP1, RASL11A, RASSF1, RBBP6, RBM27, RBM28, RBM3, RCAN1, RCAN2, RCE1, RCN2, RDH13, REEP3, REL, RELB, RELT, RFXANK, RHBDD2, RHBDF2, RHNO1, RHOC, RHOJ,
RHOQ, RIMS2, RINT1, RIPK3, RLF, RNF121, RNF148, RNF19A, RNF20, RNF213, RNF25, RNF38, ROR1, RPAP2, RPAP3, RPL10, RPL10A, RPL13, RPL13A, RPL18, RPL27, RPL27A, RPLP0, RPS13, RPS15A,
RPS5, RPS6KA3, RPS6KB1, RPS9, RRAS, RRP1, RRS1, RSPH1, RTN4RL2, RTP4, RUNX1, RWDD1, RWDD4, S100A11, S100A8, S100A9, SACK1A, SACK1G, SBNO2, SCAMP1, SCARA5, SDC1, SDCBP2, SDCCAG8, SDSL,
SEBOX, SEC13, SEC61G, SELP, SEMA3A, SEMA3F, SEMA4C, SEMA6B, SENP1, SENP3, SEPTIN11, SERINC3, SERPINE1, SERTAD1, SET, SETD1A, SETD5, SETD7, SETX, SF3B3, SFI1, SFTPD, SFXN3, SGSM3, SH2D3C,
SH3BGRL3, SH3PXD2B, SHANK3, SHC1, SHISA5, SIRAL2, SKIL, SLAMF9, SLC11A1, SLC11A2, SLC12A4, SLC13A5, SLC16A6, SLC22A5, SLC25A30, SLC30A4, SLC31A2, SLC35B1, SLC35E4, SLC35G2, SLC36A4, SLC37A1, SLC39A10, SLC39A14, SLC39A7,
SLC40A1, SLC41A1, SLC41A2, SLC5A5, SLC66A3, SLC6A8, SLPI, SLTM, SLX4, SMAD1, SMIM18, SMPDL3B, SNAPC1, SNIP1, SNRNP40, SNRPA1, SNRPF, SNTB2, SNX10, SNX20, SNX7, SOCS1, SOCS3, SOD2, SOWAHB,
SPACA4, SPACA6, SPATS2, SPECC1, SPHK1, SPINDOC, SPNS1, SPON1, SPPL2A, SPRED3, SPSB3, SPX, SRF, SRGN, SRP19, SRPK1, SRPRA, SRPRB, SRRT, SSH3, SSU72, SSX2IP, STAT3, STEAP1, STEAP4,
STING1, STRN4, STX11, STX12, STX18, STX3, STXBP3, SUCO, SUFU, SUGP1, SUMO2, SUPT20H, SUPT5H, SUZ12, SYBU, SYNCRIP, SYNJ1, SYNPO, SYS1, SYT11, SYT12, TAB2, TAC4, TACC2, TAF10,
TAF1C, TAF2, TANC2, TANK, TAOK2, TAP2, TAPBP, TBC1D10B, TBC1D15, TBC1D24, TBCB, TBL1XR1, TBL2, TCF12, TCF25, TDG, TEAD1, TEAD4, TFDP1, TFRC, TGFA, TGFBR1, TGM2, THBD, THBS4,
THG1L, THPO, TIFA, TIMELESS, TIMM10B, TIMP1, TINAGL1, TIPARP, TIRAP, TLNRD1, TM9SF4, TMED4, TMED5, TMED7, TMED9, TMEM119, TMEM120A, TMEM125, TMEM138, TMEM161A, TMEM161B, TMEM167A, TMEM181, TMEM212, TMEM214,
TMEM268, TMEM62, TMEM67, TMEM71, TMEM87A, TMEM87B, TMEM9B, TMX4, TNF, TNFAIP1, TNFAIP3, TNFAIP6, TNFRSF12A, TNIP1, TNIP2, TNK2, TOR3A, TP53INP1, TPD52, TPM4, TPST2, TRAF2, TRAF3, TRAF3IP3, TRAK2,
TRAM2, TREM1, TREML2, TRIM3, TRIM39, TRIM6, TRPM8, TRPV2, TSC22D2, TSEN54, TSLIG3A, TSPAN9, TSPO, TSR3, TSSC4, TTLL4, TTPAL, TUBA8, TUBB, TUBB3, TUBB6, TUT1, TWF1, TWF2, TXLNA,
TXNDC12, UBA2, UBD, UBE2G2, UBE2J1, UBE2M, UBE2S, UBR5, UFM1, UNC45B, UNG, UNK, UPP1, USO1, USP35, USP43, USP53, VARS1, VASP, VCAN, VDR, VGF, VMP1, VPS26C, VPS37C,
VTN, VXN, WARS1, WDR1, WDR26, WDR45B, WDR89, WFDC8, WHR1, WSB1, WTAP, XAF1, XBP1, XRRA1, XTBD1, YARS1, YIPF5, YPEL4, YRDC, YTHDC2, ZBTB32, ZBTB35, ZBTB37, ZC3H12A, ZC3H7A,
ZCCHC10, ZCCHC12, ZCCHC9, ZDHHC13, ZDHHC16, ZFC3H1, ZMYM4, ZNF143, ZNF189, ZNF236, ZNF384, ZNF410, ZNF513, ZNF598, ZNF641, ZNF697, ZNF740, ZNF750, ZNF821, ZNRD2, ZNRF1, ZSCAN22, ZSWIM1, ZSWIM4, ZW10

Decreased expression (38):
CYB5A, DGAT2, MIP, COQ9, UGT3A1, PEBP1, RNF167, RDH16, UGP2, BPHL, BCKDHA, CDKN1C, COLEC11, DHRS3, CRYZ, PGRMC1, TSPAN15, PROC, HSD17B8, BTBD2, RDH10, GAS2, MAMDC2, ART4, TMBIM6,
DCXR, TCEA3, MAN2B1, MAOB, TMEM44, DEPTOR, ADH1C, ANGPTL6, GALM, AFMID, APOC4, MME, SORD

Study: GSE220520
Link: https://rummageo.com/term-search?q=GSE220520
